# oxetacaine-4246

Organism: Homo sapiens
Source: Harmonizome dataset CMAP Signatures of Differentially Expressed Genes for Small Molecules
Set type: small molecule perturbation
Association: gene-small molecule associations by differential expression of gene following small molecule perturbation
Measurement: gene expression by microarray

Increased expression (98):
AKR1C4, AQP3, ARHGAP22, ATXN8OS, BLZF1, BMP10, BTF3P11, C1orf54, CAMK4, CARD14, CD58, CDKL1, CEACAM1, CEBPD, CHRNA1, CROCCP3, DCTN2, DDIT4, DGCR6L, DIO2, DMP1, ENO3, EPS8L1, ERN1, EXOG,
FAM234B, FGF1, FUT1, FZD1, FZD5, GADD45GIP1, GAL3ST4, GC, GK3, GNA15, GNAO1, GNG7, HMGCS1, ID4, IGHM, INPP4A, INSIG1, ITIH2, IZUMO4, JHY, KIR2DL1, LILRB3, LOC100287387, LSP1, MAFB,
MAPK8, MEFV, MFAP3L, NAV3, NDNF, NEK1, NFKBIB, NIPSNAP3B, NKX3-1, NOS1, NPHP1, NPR2, OAS1, OAZ3, OGDHL, PCDH17, PDGFA, PDPR, PLA2R1, PPIAL4A, PPIL2, PPP1R14D, PTPRN2, PYGO1, RECQL5,
RGS5, RLN1, SCN3A, SFI1, SIT1, SLC2A1, SLC2A5, SLC7A9, SMO, SOCS1, SPANXC, SPON1, ST3GAL4, STK16, SUSD5, SYNJ1, THPO, WNT16, XRCC4, ZFP64, ZFYVE9, ZNF507, ZSCAN18

Decreased expression (98):
- ACBD4 (acyl-CoA binding domain containing 4)
- ADGRB2 (adhesion G protein-coupled receptor B2)
- AHDC1 (AT-hook DNA binding motif containing 1)
- AK5 (adenylate kinase 5)
- ALOX12 (arachidonate 12-lipoxygenase, 12S type)
- ANXA2P1 (annexin A2 pseudogene 1)
- C22orf46P (chromosome 22 open reading frame 46, pseudogene)
- CAPN15 (calpain 15)
- CCL2 (C-C motif chemokine ligand 2)
- CDC42EP1 (CDC42 effector protein 1)
- CDT1 (chromatin licensing and DNA replication factor 1)
- CHMP6 (charged multivesicular body protein 6)
- CIDEB (cell death inducing DFFA like effector b)
- CINP (cyclin dependent kinase 2 interacting protein)
- CISH (cytokine inducible SH2 containing protein)
- CMKLR2 (chemerin chemokine-like receptor 2)
- CPSF7 (cleavage and polyadenylation specific factor 7)
- CYP39A1 (cytochrome P450 family 39 subfamily A member 1)
- DSPP (dentin sialophosphoprotein)
- EDAR (ectodysplasin A receptor)
- FBXO2 (F-box protein 2)
- FLT4 (fms related receptor tyrosine kinase 4)
- FRMPD1 (FERM and PDZ domain containing 1)
- FRS3 (fibroblast growth factor receptor substrate 3)
- GABRP (gamma-aminobutyric acid type A receptor subunit pi)
- GABRR2 (gamma-aminobutyric acid type A receptor subunit rho2)
- GRM4 (glutamate metabotropic receptor 4)
- H1-10 (H1.10 linker histone)
- H4C4 (H4 clustered histone 4)
- HOXC8 (homeobox C8)
- HPR (haptoglobin-related protein)
- IFNA17 (interferon alpha 17)
- IL36RN (interleukin 36 receptor antagonist)
- IRF2BP1 (interferon regulatory factor 2 binding protein 1)
- KANSL3 (KAT8 regulatory NSL complex subunit 3)
- KCNN1 (potassium calcium-activated channel subfamily N member 1)
- KLHL28 (kelch like family member 28)
- KLHL36 (kelch like family member 36)
- KRT8P12 (keratin 8 pseudogene 12)
- LIME1 (Lck interacting transmembrane adaptor 1)
- LINC00115 (long independently transcribed non-coding RNA 115)
- LLPH (LLP homolog, long-term synaptic facilitation factor)
- LMCD1 (LIM and cysteine rich domains 1)
- LOC100287590
- LOC729164
- LRRC61 (leucine rich repeat containing 61)
- LY6D (lymphocyte antigen 6 family member D)
- MBL1P (mannose binding lectin 1, pseudogene)
- MFGE8 (milk fat globule EGF and factor V/VIII domain containing)
- MRPL44 (mitochondrial ribosomal protein L44)
- MTA2 (metastasis associated 1 family member 2)
- MTSS2 (MTSS I-BAR domain containing 2)
- MYL9 (myosin light chain 9)
- MYO1F (myosin IF)
- NACA2 (nascent polypeptide associated complex subunit alpha 2)
- NOTCH4 (notch receptor 4)
- NPIPB3 (nuclear pore complex interacting protein family member B3)
- OASL (2'-5'-oligoadenylate synthetase like)
- OPA3 (outer mitochondrial membrane lipid metabolism regulator OPA3)
- OR2F1 (olfactory receptor family 2 subfamily F member 1)
- PALM (paralemmin)
- PDE6C (phosphodiesterase 6C)
- PDK4 (pyruvate dehydrogenase kinase 4)
- PLPPR4 (phospholipid phosphatase related 4)
- PODNL1 (podocan like 1)
- POLL (DNA polymerase lambda)
- PTGS2 (prostaglandin-endoperoxide synthase 2)
- RAB3A (RAB3A, member RAS oncogene family)
- RAB3IL1 (RAB3A interacting protein like 1)
- RAPGEFL1 (Rap guanine nucleotide exchange factor like 1)
- RNPEPL1 (arginyl aminopeptidase like 1)
- SAYSD1 (SAYSVFN motif domain containing 1)
- SBNO2 (strawberry notch homolog 2)
- SCAI (suppressor of cancer cell invasion)
- SCGB2A2 (secretoglobin family 2A member 2)
- SIRT6 (sirtuin 6)
- SLC9A2 (solute carrier family 9 member A2)
- SMR3A (submaxillary gland androgen regulated protein 3A)
- SP1 (Sp1 transcription factor)
- SPTBN2 (spectrin beta, non-erythrocytic 2)
- SSBP3 (single stranded DNA binding protein 3)
- ST6GALNAC2 (ST6 N-acetylgalactosaminide alpha-2,6-sialyltransferase 2)
- STEAP4 (STEAP4 metalloreductase)
- TESPA1 (thymocyte expressed, positive selection associated 1)
- TFAP4 (transcription factor AP-4)
- TINAGL1 (tubulointerstitial nephritis antigen like 1)
- TMEM184C (transmembrane protein 184C)
- TOM1 (target of myb1 membrane trafficking protein)
- TRMT9B (tRNA methyltransferase 9B (putative))
- TRPV1 (transient receptor potential cation channel subfamily V member 1)
- WDR4 (WDR4 tRNA N7-guanosine methyltransferase non-catalytic subunit)
- XAB2 (XPA binding protein 2)
- ZBTB22 (zinc finger and BTB domain containing 22)
- ZFHX3 (zinc finger homeobox 3)
- ZNF276 (zinc finger protein 276)
- ZNF574 (zinc finger protein 574)
- ZNF74 (zinc finger protein 74)
- ZYX (zyxin)
